# TTN

Organism: Homo sapiens
Source: Harmonizome dataset LINCS L1000 CMAP CRISPR Knockout Consensus Signatures
Set type: gene perturbation
Association: gene-gene associations by differential expression of gene A following perturbation of gene B
Measurement: gene expression by L1000 assay

titin. This gene encodes a large abundant protein of striated muscle. The product of this gene is divided into two regions, a N-terminal I-band and a C-terminal A-band. The I-band, which is the elastic part of the molecule, contains two regions of tandem immunoglobulin domains on either side of a PEVK region that is rich in proline, glutamate, valine and lysine. The A-band, which is thought to act as a protein-ruler, contains a mixture of immunoglobulin and fibronectin repeats, and possesses kinase activity. An N-terminal Z-disc region and a C-terminal M-line region bind to the Z-line and M-line of the sarcomere, respectively, so that a single titin molecule spans half the length of a sarcomere. Titin also contains binding sites for muscle associated proteins so it serves as an adhesion template for the assembly of contractile machinery in muscle cells. It has also been identified as a structural protein for chromosomes. Alternative splicing of this gene results in multiple transcript variants. Considerable variability exists in the I-band, the M-line and the Z-disc regions of titin. Variability in the I-band region contributes to the differences in elasticity of different titin isoforms and, therefore, to the differences in elasticity of different muscle types. Mutations in this gene are associated with familial hypertrophic cardiomyopathy 9, and autoantibodies to titin are produced in patients with the autoimmune disease scleroderma. [provided by RefSeq, Feb 2012] (NCBI Entrez Gene Database, 7273)

Increased expression (250):
TXNDC9, RNASE1, SRGN, MECOM, SPON1, CYP4B1, NDNF, LIMCH1, SPARCL1, ADGRF5, BHLHE41, FRZB, TSPAN12, LGALS1, SLC4A4, ADGRL2, SEPTIN10, PLK1, S100A9, CCP110, MYH11, SLPI, MANSC1, TMEM231, HOPX,
AKR1C3, NPTX2, KRT20, PDGFRA, MPZL2, KIF20A, TPPP3, RGS5, CD320, AGPAT5, FGFR3, NR2F1, SPA17, OLFM4, PCDH17, MNS1, XK, AQP1, UBR7, TRIP13, MATN2, PPARG, NETO2, PCNA, TMT1A,
GATM, RAPGEF5, PGAP1, A2M, FZD6, CDS1, COL14A1, LGR4, PTCH1, SPAG1, PLS1, ZMIZ1, LACTB2, NEK2, AQP3, CXCL14, CFH, RAD51AP1, TM4SF1, CLIC5, BBOX1, SCGB1A1, PDGFD, ATP11B, DHCR24,
LRIG1, ACTL6A, MGP, COL3A1, PDE8A, TYROBP, GABRE, WWTR1, GOLM1, NFIB, MAOA, PYROXD1, MDFIC, IL1R1, CLC, ZDHHC13, LEPROT, MRPL13, SCD, ABCA8, PLSCR4, KLHL23, LGALS13, AKR1C1, TUSC3,
C7, RTN1, SOSTDC1, PLP2, FASN, SETBP1, ECT2, EMP2, SDHAF3, GRAMD1C, MBOAT7, LRRC17, SUB1, CACNA2D2, KIF14, SNCAIP, PKP2, EMC2, ADIRF, NNMT, SEMA3C, FOLR1, LCN2, GCLM, TMEM267,
ISOC1, CALML4, CDKN2C, CBX5, TBC1D31, SYBU, MSLN, CCNB2, ADAMTS1, SLC16A5, WFDC2, ANPEP, NR3C2, SPAG16, CHI3L1, ELANE, ELN, TCEAL9, PUF60, CKS1B, NCKAP1, SOAT1, MTX2, ARMCX2, PDE1A,
PID1, FTO, PBK, CFTR, BCAT2, MYO5C, KCTD12, SPINK1, KIF23, RXYLT1, NFASC, LMO3, PSD3, PAXIP1, CSGALNACT1, PPP1R3C, HAT1, HCRT, COMMD8, GPA33, KAZN, MELK, FAR2, PRG2, OIP5,
ID4, ATAD2, RPS6KA2, SLC25A13, ZDHHC11, NCAPH, BMPR1A, FCGBP, MCM6, MALL, NELL1, ACAT1, CD209, SPC25, FABP1, CAMSAP2, DIRAS3, PON2, POLE2, NINJ2, FJX1, MS4A3, RPA3, MLH1, NAE1,
HOXD1, CPM, GLB1L2, SUPV3L1, LAMP3, REV1, MUC2, ABCC4, CLCA4, LGR5, ARL5A, HELLS, SFRP4, CRABP2, WT1, LAMP5, PBX1, IFT57, FBXO3, FAM171A1, DPY19L4, THSD7A, GCA, GNG12, DRC8,
NCAPD3, PLCE1, ADGRA3, PTPRD, SDHA, SQLE, CCT5, PTN, C4BPA, SAMSN1, CEP70, SOWAHC, CHP2, USP1, ZBBX, CYB5A, YEATS4, FIS1, THAP10, CNN3, GRIA2, KCNK3, TAF2, SLIT2, E2F8

Decreased expression (249):
BAMBI, RRAGD, BIK, CXCL13, MME, HSPA1A, CXCL10, SLC2A1, LCK, PSMB9, MAGEA3, TUBB2A, CD36, CHST15, ENPP1, EIF5A, HACD1, BIRC2, AIM2, MMP11, SAT1, ZNF91, IRS2, KLF4, ADM,
DSP, LEF1, WARS1, ERAP2, ECM1, ISG20, MLPH, CXCL9, HPRT1, CADM1, NEAT1, XIC, PSAP, NRN1, ATF3, GM2A, MAFB, TNFSF4, COL11A1, AP1S2, TRIB2, TAP1, GCH1, HSPB1, DKK1,
TPST2, SERPINB2, TNIP1, CITED2, CDKN1A, SCGB2A2, KRT19, CALB1, ALCAM, GRN, HLA-B, VNN1, PRKAR2B, KLF2, PDE8B, GBP2, ATF4, JARID2, CST1, HLA-F, NOP53, CTSB, MMP7, TPP1, SLC25A6,
KLHL24, LYST, STC2, PALLD, HSPA6, SLC6A14, FADS3, YTHDF1, PPBP, FGF13, ENO2, IER2, GABRP, MVP, IRF7, COCH, CAMK2N1, TFF1, TNFRSF10B, CMAHP, PXMP2, TMEM158, NKX3-1, EIF2S3, CD52,
HPS4, KLF6, CERK, MPHOSPH8, SH3TC1, DNTT, F3, GARS1, PACSIN2, ZNF281, VGLL4, SLC25A46, SULT1C2, SLC16A1, PRKCB, CRYAB, EIF4B, BCL2A1, IRF1, EIF2D, CEMIP, KRT14, SLC7A5, GPNMB, POLG2,
CHST2, CA2, PDP1, PSMB8, TXNIP, IL32, ZMYM2, CHST11, KDM5A, EGR1, MMP1, ST13, MAGEA12, ZFAND5, ARL6IP5, KLF9, PIK3CD, TESC, EIF3F, NUDT4, PPP1R15A, RIPOR2, MITF, CORO1C, HEXB,
RIPK4, TPD52L2, BIRC3, MYRF, BECN1, MAD1L1, IKBKE, ZMAT3, SNHG14, SELL, DNAJB2, POU2AF1, CSNK1A1, P4HA2, IL6R, WSB1, LCP1, RCAN1, MARCKSL1, LMCD1, CEL, APOBEC3A, CGGBP1, HS2ST1, L1CAM,
RAP1GAP2, FXYD3, HDAC9, TIMP2, POLDIP2, FYB1, FKBP11, BTN3A2, PCMTD2, PLAAT3, HLA-A, APOBEC3B, DBN1, CXCL3, THBS2, FTH1, CPVL, HMOX1, SERPINA1, PLIN2, KMO, PSG5, KDELR3, SCN3A, INTS6,
CHFR, UBE2L6, TAPBPL, TUBB2B, MAP1LC3B, CTSH, HLA-E, IGF2BP3, SERPINB9, CCK, CLTB, ARPP19, SIDT2, HAL, GSTZ1, H2BC5, CD79B, SLC67A1, SLC1A1, GCNT1, CHAC1, ERP44, MALT1, IDO1, ATG3,
BTN3A3, MRPL57, BCAS3, PJA1, SS18L1, NSA2, PIK3C3, ACTN1, SPINK2, PPP1R1A, AHSG, TSC22D3, DNAJB1, ZGPAT, KRT23, P4HA1, ANGPT1, IL6ST, IL1RN, F5, NVL, CD86, ID3, ALDH1A3

Link: https://ncbi.nlm.nih.gov/gene/7273
